# Novel Targeting Metabolism Glioblastoma GSE107601 2

Organism: Homo sapiens
Source: Enrichr library RNAseq Automatic GEO Signatures Human
Set type: genes differentially expressed between conditions of a GEO RNA-seq study

Up-regulated or higher (250):
MTCO1P12, BCL2L11, TSPAN7, MAFF, GADD45B, BBC3, DUSP1, NSUN5P1, ANXA5, NDRG2, RBCK1, MAP2K3, SPARC, ELK3, LMNA, MLC1, NPDC1, WDR74, IGFBP3, NOMO1, DKK3, TPM2, SELENON, FOSL1, CD276,
ZNF211, ABHD4, CUX1, ITM2C, CDKN1A, CCN1, CSKMT, C8orf33, MIF4GD, SERPINE1, JUNB, CHRDL1, TBKBP1, DDX39B, OS9, EBF4, EGR3, P4HB, BBLN, RUNX1, TRIB2, MMP2, PDZD4, HCFC1R1, SEC61A1,
AMH, NDRG1, S100B, GDI1, FKBP9, JUN, IGSF8, HBEGF, IER2, PTN, LRCH4, TRIO, ABCA2, PABPC1L, NSMF, ARID5B, LIMA1, ATP1A2, IGFBP2, LENG8, TTLL3, ZNF354B, EGFR, ARID3B, GABBR1,
CTSF, PLOD1, MTND1P23, HIVEP3, TNPO2, ARHGAP33, SPTY2D1, B2M, MFGE8, RHOB, SF3A2, FOSB, LAS1L, MEST, MTRNR2L12, GGT7, GOLGA8A, MMP24, SCARA3, KDM6B, ETV3, JMJD6, POMGNT1, GADD45A, DISP3,
NR4A1, UBOX5, THRA, EVL, NRBP2, SCN4B, EMP1, FGFBP3, ITPRIP, HDC, PIK3R2, MTRNR2L8, MTRNR2L1, SPARCL1, STMN3, METRN, HEXA, FOS, DNER, RP11-777B9.5, EMC10, EGR1, CCNL2, KCTD13, MYC,
CLCN6, MT-ATP6, MT-ND4, SCUBE2, DUSP8, MTRNR2L6, CDK11A, PEA15, TPP1, ACADVL, ILF2, FXYD6, SEZ6L2, INSYN2A, APLP2, PSAP, ARRDC4, IRS2, H4C15, MT-CYB, PTCH2, RP11-368J21.3, LDLR, BCAN, DLL3,
PLCG2, BSG, KLF10, AKAP17A, PON2, ATP6AP1, CCND1, CD99, PHLDA1, TTYH1, TMBIM6, FTH1, TNFRSF12A, GOLM1, MST1, LTBP4, C12orf57, CADM4, ACAP3, AEN, DAP, CTSB, SPRY2, JAG1, ETF1,
MAN2C1, CDK5RAP3, ERRFI1, WIZ, FTL, PLTP, SH3GLB2, SLC1A3, ZFP36, FAM156A, MIDN, KCNQ2, SNRNP70, TMEM145, MAFG, FAM43A, SACK1A, DDR1, PPP1R14B, MAN2A2, GUK1, KIFC2, SALL1, CPE, PODXL2,
ARC, EGR2, CPXM1, B4GALNT4, ATAT1, CDKN2B, KLF6, BAIAP3, RHPN1, RASL11A, APLP1, PPP1R15A, STK40, MT-CO1, TMEM107, PER2, MIDEAS, MT-CO2, SLIT1, TSC22D3, TMEM106C, GPR137B, TMEM132A, MTRNR2L11, MOAP1,
NTNG2, VGF, LIF, CST3, MT-ND5, CYB5R3, THOC6, PPT1, MT-ND1, P4HTM, COL20A1, SEZ6L, TIMP2, C11orf96, ITGA7, FKBP10, DDX41, KAT2A, MT-ND2, COLGALT2, IRF2BPL, RAB31, SAMD4B, NCAN, TOMM34

Down-regulated or lower (250):
ABCA1, ACSL3, ADAM10, ADH5, ANP32A, ANP32B, AP1S2, APCDD1, ARHGAP11A, ARPC5, ASCL1, ATMIN, ATP5F1A, ATP5MC2, ATP5PO, ATXN10, ATXN7L3B, BTBD3, BUB1, BUB1B, BZW2, C5orf24, CACYBP, CALM2, CAMK2N1,
CASP3, CCNA2, CCNB1, CCT3, CCT4, CCT7, CD24, CDC5L, CDV3, CENPF, CFL2, CHD4, CHLSN, CKAP4, CKAP5, CLTC, CMTM6, CNP, COX5A, CSE1L, CTDSP2, CUL1, DCLK1, DDX1, DDX6,
DIRAS1, DLD, DLGAP5, DTD1, DYNC1I2, EDNRB, EEF1G, EEPD1, EIF3E, EIF3L, EPHB1, ERBIN, ERF, ERLEC1, FABP7, FAM181B, FARSA, FBL, FBXO21, FLRT3, FUT8, FZD5, G3BP1, GABRQ, GARS1,
GAS7, GMPS, GNAI3, HAS2, HDAC2, HIF1A, HMGB2, HMGB3, HNRNPA1, HNRNPDL, HNRNPK, HS6ST1, HSPA8, HYCC1, IDH1, IFI16, IPO7, JPT2, KAT7, KCNK10, KEAP1, KIF5B, KIF5C, KLHL9, KPNA2,
LANCL2, LDHA, LGALS3, LHFPL3, LMNB1, LMO4, LONRF1, LRRC8D, MAGED1, MAGEF1, MAN1C1, MAOB, MAP1A, MAPK4, MARCKS, MCM3, MCM6, METAP2, MIMS2, MRPL19, MSH2, MSH6, MYL6, MYO10, MYO5B,
MYORG, NASP, NCOA5, NDST1, NDUFC2, NLGN4X, NLN, NOP53, NPM1, NSFL1C, NUCKS1, NUCLEOLIN, NXPH1, OLIG2, PAIP1, PCNA, PDE4B, PDGFRA, PDHB, PFN2, PHAX, PHF14, PLPP3, PNMA8A, POU3F2,
PPP1CA, PPP1CC, PPP2R2A, PSMA4, PSMB5, PSMD8, PSME3, PSRC1, PTGES3, PTMA, RAB1A, RAD23B, RBBP4, RBM15B, RDX, RPL11, RPL17, RPL18A, RPL23, RPL23A, RPL23AP42, RPL26, RPL29, RPL34, RPL35A,
RPL36A, RPL6, RPL7, RPL7A, RPL7L1, RPS14, RPS23, RPS26, RPS27, RPS3, RPS3A, RPS4X, RPS6, RPS7, RPS8, RRAGD, RTL6, RTRAF, SACS, SALL2, SEC61G, SEC62, SEL1L, SEMA6D, SERBP1,
SF3B3, SINHCAF, SLC16A1, SLC25A5, SLC2A1, SLC35A4, SLC38A2, SMARCA1, SMARCA5, SMC3, SMC4, SMS, SNX12, SNX2, SOX21, SOX4, SRSF3, SSR3, SUMO2, SYPL1, TCEAL9, TGFB2, TKT, TMPO, TNFRSF19,
TNFRSF1A, TNFRSF21, TOP2A, TOP2B, TPR, TPX2, TRAK1, TRIM24, TUBA1A, TUBB3, UBASH3B, UBE2G1, UBQLN2, UGP2, UQCRB, USP1, VAPA, VCAM1, VCP, VPS35, WDR33, WDR82, YWHAB, ZNF260, ZNF770

Study: GSE107601
